Organism: Homo sapiens
Source: Enrichr library Sciplex Drug Perturbation Signatures 2025
Set type: genes differentially expressed after treatment with a drug or compound
Resource: https://jaspar.elixir.no/

Up-regulated or higher (500):
RORA, C1QBP, TOP2A, NHERF1, RPS19, TNPO3, GRB2, SHTN1, RPS27A, ZFP36L2, RPS9, RPS6, RPL19, KNL1, KPNA6, MRNIP, SLC39A6, CTNND2, RPS2, TXN2, TCF12, MED12L, REV3L, HSPH1, NUFIP2,
RAP1GDS1, ZNF148, EIF4G1, ATP5MC2, PLIN3, GART, DCP2, BRCA2, HIVEP3, ADGRG6, USP13, POLR1A, CDV3, DBI, ACOX1, NUSAP1, ACTG1, ADPGK, ARFGAP2, OS9, MBOAT2, PPA1, CXXC5, ZNF654, DHTKD1,
PTMA, PLEKHA5, YY1AP1, ARTN, MRPS18B, ADISSP, RPS3, SRP68, RAPGEF2, TPI1, APRT, AKT1S1, STIP1, ELOF1, DDB2, HELZ, NFX1, ATXN2, DDTL, PPP6R1, BRWD1, DMXL2, ARF1, ZCCHC7, CA12,
BRI3BP, MAZ, FOXA1, ATP5F1E, MAP2K4, HMGB1, SSH2, EDF1, SLC7A6, NIN, OSBPL10, ZNF609, COX8A, VKORC1L1, YME1L1, RPL30, MYL6, PSMA7, MBOAT7, UEVLD, PKN2, KNTC1, UBB, PA2G4, DNM2,
TOGARAM1, RPL31, PSMB7, HDLBP, PPP3CA, MTDH, MRPL13, PPP6R2, SYPL1, NEBL, TBL1X, NCAPD2, BPTF, ST8SIA4, TOP6BL, MACF1, CDK12, SPATS2L, RPS21, NONO, VIRMA, PRR11, KCNK6, RPL3, SHISA9,
NAP1L1, UCK2, ATF7IP, GAN, CKAP5, NDUFV1, HNRNPC, COL4A5, TANK, NPAS3, FTSJ3, TP53, RABL6, SMIM44, ZC3H4, ATF5, YLPM1, TRPS1, TANC2, RAB6A, BRF1, ITM2B, KIDINS220, TSC22D1, SH3D19,
UBE2R2, CENPE, CTTN, ATP5MC3, RBM3, SLC1A5, NIPSNAP1, HM13, NOL10, TMBIM6, SLC35C1, PCYOX1, ATP5F1B, RPLP1, NPRL3, CALR, MBNL3, NRG3, RAN, PTPN13, HDGF, SSR4, FASN, INPP4B, CSDE1,
STARD10, ZBTB7A, SAPCD2, N4BP2L2, ADAR, YIPF3, ISG15, NFIB, HNRNPAB, CLTC, PSME4, PRMT1, GRIPAP1, HEATR6, MAPKAP1, GNAS, HNRNPUL1, CRABP2, KTN1, UGGT1, BCLAF1, CHCHD2, LAD1, NICOL1, NCAPG2,
PHGDH, BCAS4, MYO5C, UBE2B, RRP1B, MTCL2, QSOX1, UBL4A, SLC12A2, GATA3, NUCKS1, DTNA, DYNLL2, ZMYND8, HSPD1, EEF1D, HBP1, BIRC6, GOLPH3, SAP130, SMC3, HSP90AB1, MEIS1, POTEF, RPL28,
CCT5, ZMIZ1, TPM3, HACD3, KRT18, MACO1, TPX2, NACA, PTPN12, RPL35, RPS27, RPL23A, CDC42BPB, FAM13B, MEPCE, RPS17, CHLSN, PHACTR4, CTSD, RPL7L1, LATS1, HOMER2, ABCA3, RHOD, GNPDA1,
PPP1R15B, CDK6, RPS16, RPL37, TSLIG1, TUBA1A, HIPK2, MTPN, DBF4, CPSF2, CTCF, SREBF1, CGN, CDKN3, EVL, GEN1, UGGT2, ROBO1, PREX1, PDLIM5, TBC1D1, WDR12, NELFCD, NBEAL1, ZNF710,
TBCD, NR2F2, NOC2L, SSBP3, USP43, EIF3G, CYB561, LRRC58, CAPNS1, EIF1, RTN3, PPDPF, CPT1A, SIKE1, SEC61A1, TUBD1, TMSB4X, KAZN, LMX1B, GPC6, MICAL3, CFAP97D1, MFSD8, RPAP3, CLTA,
PAPSS2, HNRNPA1, TFF1, TUBA1C, NRP1, TAPBP, RSL24D1, KMT2A, POLG2, TNPO1, CLINT1, GPRC5A, MINK1, FAM120A, AFF4, SERPINA3, RPL8, NCK1, CAPN1, PRELID1, RHOA, PRDX1, CARM1, ZBTB41, PRKCSH,
PSMC4, PLEC, MARK2, ACTN1, GAPDH, CTNNA3, TASOR, NRAS, BUB1, PARPBP, IRS1, KSR2, RALGAPA1, INO80D, RPS18, VPS72, SRPK2, RALGAPA2, LARP4B, ATG7, LOC112694756, EPCAM, CLCN3, FAU, TUBA1B,
ANXA7, KRT8, PDGFA, RPS29, DDX41, CCND1, STMN1, METAP2, ALDH3B2, FGFR2, CALM1, RPL7A, DHX15, APBB2, RBMX, P4HB, PDIA4, TICRR, SLC39A11, CLDN3, DNPEP, PKM, COA1, MKI67, TCF7L2,
MRPL30, COBLL1, KBTBD2, USP1, ZDHHC12, KAT6B, RTN4, XKR6, CCNI, COL12A1, NEO1, ZNF106, CRCP, S100A11, FLNA, DEK, SERF2, PLP2, H1-10, PRC1, GALNT15, ZNF217, RPLP0, SMC4, EIF5AL1,
PSMD6, KRT19, XBP1, KIF13A, DBNDD1, DPM2, CENPF, LAMP1, SLC25A21, COX6A1, SFTPA2, XRCC5, PCSK6, SET, TRIM28, TRIM56, CCDC7, XXYLT1, MON2, NFE2L2, YWHAG, VAV2, TJP2, TLK1, GNB1,
PTMS, RPL39, HMCN1, TNRC6C, PCNT, MICU2, PPP1R12A, CERS2, H3-3B, SMARCA4, ZZEF1, RNF103-CHMP3, RPL35A, PACS1, RPS12, CLU, RPL11, ACER3, RNASE1, SETD2, TFDP1, DCDC2, GPATCH2L, AP1S3, RPS28,
SS18, NAV1, TUBB, CLSTN2, ELP2, HNRNPL, PIK3R1, OSBPL1A, KMT2C, RAD21, UBE2I, TSR1, AIG1, XRCC2, DCLK1, CABLES1, COX4I1, MPG, YWHAB, DGKD, TNRC18, EEF2, RPS8, FAM193A, EAPP,
GRINA, STAT1, FTH1, KRT81, ZNF281, HNRNPR, RPL37A, RPL15, ARHGAP35, ASPM, SLC9A7, PTPRK, CBX5, DOP1B, WWC1, MKRN1, RHPN2, VEZF1, TRAF3, PIGM, ENSA, D2HGDH, ENO1, HSP90AA1, BAZ1B

Down-regulated or lower (499):
ABHD17B, ABHD17C, ABHD2, ABL2, ABR, ACAP2, ACBD6, ACTN4, ADAMTS19, ADCY1, ADCY9, AGAP1, AHCYL2, AHI1, AK1, AKAP9, ALCAM, AMBRA1, AMMECR1, ANKRD17, ANKRD27, ANKS1B, ANXA4, AP2A1, AP4E1,
APPBP2, AREG, ARHGAP32, ARID1A, ARID1B, ARID5B, ARIH1, ARL15, ARL3, ARL6IP6, ASCC2, ASH1L, ASXL2, ATOSA, ATP2B4, ATP8B1, ATXN7L1, AVL9, BACE1, BASP1, BAZ2B, BCAR3, BCAS1, BCL2, BICDL1,
BICRAL, BLVRB, BMPR1A, BMPR2, BRIP1, CACNA1C, CALCR, CASK, CASZ1, CAV1, CBL, CCAR1, CCDC47, CCDC57, CCSER1, CD2AP, CD59, CDK13, CDK19, CDR2, CEBPZOS, CELF1, CELSR1, CELSR2, CEMIP2,
CEP128, CEP350, CERS6, CHD6, CHD9, CLIC4, CNKSR3, CNNM2, COX6C, COX7A2, CPA6, CPLANE1, CPSF6, CRADD, CREBBP, CREBRF, CSAD, CSE1L, CSNK1A1, CSTPP1, CTBP2, CTNNA1, CUL3, CWF19L1, CYTH1,
DAAM1, DAPK3, DCBLD2, DCTN5, DDOST, DDX46, DENND1A, DIP2C, DLG5, DMWD, DNAJA1, DNAJC11, DNM1, DNM1L, DNMBP, DOCK6, DSCAM, DSG2, DSPP, DSTN, DYM, DYNC1H1, EHMT1, EIF2AK3, EIF4G3,
EIPR1, ELAPOR1, ELOVL2, EMCN, EMP2, ENOSF1, EPS15, EPS8, ERBB4, ERO1A, ESR1, ESRP1, EVI5, EXT1, FAM168B, FAM222B, FANCA, FANCC, FANCD2, FARP2, FBXL17, FBXL4, FBXO11, FERMT2, FGF12,
FGF13, FIGN, FMN1, FOXK2, FOXO3, FOXP1, FRYL, FTO, FUS, FZR1, GANAB, GAPVD1, GATAD2B, GBE1, GFRA1, GGA2, GIPC1, GLE1, GNA14, GNAQ, GNGT1, GOLGA4, GPATCH8, GPD2, GPR157,
GREB1, GRHL2, GSE1, GSK3B, H2AC6, HACD2, HDAC8, HERC1, HERC4, HID1, HIF1A, HP1BP3, HPCAL1, HS3ST3A1, HSPB1, IDH2, IDI1, IFI6, IGF1R, IGFBP4, IGFBP5, INSR, INTS2, INVS, IPO9,
IQGAP1, ITGAV, JARID2, JMJD1C, JUP, KDM2A, KDM2B, KDM3A, KDM4B, KDM5A, KDM7A, KHDC4, KIAA1958, KIF21A, KRT80, LAPTM4A, LARP4, LCMT1, LDLR, LDLRAD4, LETMD1, LMAN2, LMBR1, LMNA, LNPK,
LPIN1, LPIN2, LRBA, LRIF1, LRIG1, LRP10, LRP1B, LRRFIP2, LRSAM1, LUC7L3, MACROD2, MAGED2, MAGI3, MALRD1, MAP3K20, MAP3K5, MAP4K3, MAP4K5, MAP7, MAPK8, MAPT, MARK3, MARVELD2, MAX, MBD5,
MCM9, MED13, MED13L, MGA, MICU1, MIDEAS, MLLT10, MLXIP, MMS19, MREG, MRTFA, MSI2, MSMB, MTSS1, MUC1, MUC16, MYBL1, MYH14, MYO19, N4BP3, NAALADL2, NBDY, NCKAP1, NCOA3, NCOA6,
NCOR1, NECTIN2, NEMP1, NFATC2, NHSL1, NMD3, NOS1AP, NR6A1, NRCAM, NRIP1, NSMCE2, NUMA1, NUP155, OGA, OLA1, OPA3, OSBPL9, PACSIN2, PAIP2, PALLD, PARD6B, PATJ, PBX1, PBX3, PCLO,
PDS5B, PDXK, PDZRN3, PFKFB3, PHF14, PHF3, PHLDB3, PHTF2, PICALM, PIK3CB, PIP4K2A, PKNOX1, PLCXD3, PLEKHA7, PLS1, PLXDC2, PLXNA4, PMEPA1, POGZ, POLA1, POLR2A, POM121C, PPA2, PPHLN1, PPIL2,
PPM1H, PPP2R5E, PPP4R1, PPP6C, PRKRIP1, PRPF3, PRRC2C, PSMD7, PTK2, PTPN3, PTPRF, PTRH2, PUM1, PUS7, RAB40C, RABGAP1L, RAD51B, RALGPS2, RAPGEF5, RASAL2, RASGEF1B, RASSF8, RB1CC1, RBM10, RBM23,
RBM39, RBM47, RDH11, RDX, RELCH, REV1, RFWD3, RHOBTB3, RMDN1, RMND1, RMND5B, RNF115, RNF168, RNF38, RPL13A, RPRD2, RPS6KC1, RPTOR, RTF1, RTF2, RTN4RL1, RUFY1, RYBP, SACK1B, SAMD12,
SASH1, SCAF11, SCAMP2, SCD, SDC1, SDK1, SEC13, SEC23A, SEC31A, SECISBP2, SEMA3C, SENP5, SENP6, SERINC5, SFXN2, SGCG, SGMS1, SH3BP5, SHROOM3, SIDT1, SIL1, SINHCAF, SIPA1L3, SKIL, SLC19A1,
SLC19A2, SLC24A3, SLC35E1, SLC35E2B, SLC35E3, SLC38A1, SLC4A10, SLF1, SLF2, SMC5, SMC6, SMG7, SMURF2, SND1, SNX1, SNX27, SNX6, SON, SOS1, SPIDR, SPTSSB, SQLE, SRGAP1, SRSF4, STAG2,
STK10, STYXL1, SULF2, SUMF1, SUPT3H, SYCP2, SYNE2, SYNJ1, SYTL2, SYTL4, TAOK3, TBC1D16, TBC1D22A, TBC1D9, TBK1, TERF2, TET2, TFAP2C, THBS1, THSD4, TIAL1, TLE1, TLK2, TMCC1, TMED10,
TMEM120B, TMEM164, TMEM178B, TMEM65, TOMM7, TOP2B, TPM4, TPR, TRIP12, TRPC4AP, TTC19, TTC7A, TTLL10, TUG1, TYW1, UBAC2, UBAP2, UBE2E1, UBL3, UBR5, UBXN7, UQCRC2, URI1, USP15, USP32,
USP34, USP54, USP9X, VAPA, VAPB, VCL, VCP, VMP1, VPS13B, VPS51, VPS8, WDFY3, WDR4, YTHDF3, YWHAZ, ZDHHC9, ZMYM2, ZNF592, ZNF652, ZNF718, ZNRF1, ZNRF3, ZSWIM5, ZYG11A

Gene list: MCF7 AMISULPRIDE 1ΜM 24H
